Canagliflozin (hemihydrate)_MIA PaCa-2
Homo sapiens, Harmonizome dataset Tahoe Therapeutics Tahoe 100M Perturbation Atlas

Canagliflozin (hemihydrate) perturbation in MIA PaCa-2 cell line (Tahoe Therapeutics)

Set type: drug perturbation
Association: gene-drug perturbation associations by differential expression of gene following drug perturbation
Measurement: gene expression by RNA-seq

Increased expression (100):
GAPDH, TXNRD1, GPRC5A, ERRFI1, VIM, HSP90AB1, EEF2, KMT2E, RAI1, SCD, TM4SF1, RTN4, IGF2BP3, FTH1, POTEF, EZR, PABPC1, ERO1A, TMEM41B, SLC4A7, SERPINE1, PHLDA1, EREG, ANGPTL4, TOP2A,
LDHA, CENPF, MKI67, BIRC3, YWHAZ, PTPN12, SPAG9, NAMPT, UAP1, PTP4A2, WWTR1, ASAP1, KHDRBS1, ARRDC3, NFKBIA, YWHAG, ADAM17, CXCL8, NPM1, JMJD1C, SET, EGR1, ZFP36L1, SLC20A1, SERPINB1,
UPP1, PRRC2C, MATR3, AFF4, CSDE1, PLK2, RABGEF1, RB1CC1, HSPD1, MYC, TNFRSF10D, KTN1, WDR26, SQSTM1, PPP2R2A, JUN, DARS1, UACA, DIAPH3, ERBIN, SYNCRIP, PCBP2, PHLDB2, SPRED2, MYH9,
EIF3A, SEC24A, SEPTIN7, SERPINA3, POLR2A, UBC, HNRNPU, CEP170, NUCKS1, TNFRSF10B, KLF6, TPX2, RLF, KIF5B, HSPA9, ACTG1, ATP2B4, XPO1, FOSL1, GPAT3, VMP1, SNX9, GCNT2, ZMYND8, SF3B1

Decreased expression (100):
TP63, TMSB10, PTMA, CADM2, DST, MT2A, GBE1, PSD3, TNS3, CD44, HSPA5, IMMP2L, EFNA5, ZDHHC14, DPYD, NFAT5, HSP90B1, SEMA3A, RPL36, TPT1, PRELID2, CSMD3, EPHA4, IL1RAPL1, HLA-B,
RNF213, SP100, SEMA3C, DDX60L, LPP, KCNMA1, EXOC4, RPS8, RASSF8, RPL37A, WARS1, RPS3, KDM4B, EHBP1, TSC22D1, FTL, ZSWIM6, RPL31, PARP14, IFIH1, CAPRIN2, ANKRD11, SDK1, FNDC3B, INTS6,
RPL19, DENND1A, PTPRF, RPLP2, PDE10A, TTC3, RAD51B, RPL26, AGAP1, RPS29, AEBP2, TRIO, KDM4C, RPS19, RIGI, SUPT3H, PLSCR1, ZC3HAV1, ANKIB1, NR2F1, HERPUD1, SMYD3, EGFR, SLC39A10, GNGT1,
SLCO1B3-SLCO1B7, VCL, RPL35A, RPL18, DPH6, STAT1, MBNL2, IFI6, CUX1, TGM2, PTK2, WDR27, BICD1, FNIP1, HNRNPA2B1, ENO2, NEK10, NPAS2, MBD5, PRKCE, HDAC9, GNB1, HM13, IFITM1, INPP4B
